Set: CPC007 VCAP 24H-BRD-K84203638-10.0
Species: Homo sapiens
Database: Enrichr library LINCS L1000 Chem Pert
Set type: genes differentially expressed after treatment with a drug or compound
Resource: https://clue.io/

Up-regulated or higher (30):
KHDC4, P4HTM, ASF1A, APBA1, CIAO3, DAXX, GPR176, IFNA2, KIFBP, RAD50, TM4SF1, ALOX5AP, CMAS, GHR, HTR5A, TRIM13, PPIG, NR3C1, DDX3Y, VAMP2, FNDC11, CAV1, APOE, CUL4A, STX1A,
NTRK2, HLA-DMA, ADH5, MARS1, NAP1L1

Down-regulated or lower (64):
- ZMYM2 (zinc finger MYM-type containing 2)
- ILRUN (inflammation and lipid regulator with UBA-like and NBR1-like domains)
- EVA1B (eva-1 homolog B)
- TBC1D15 (TBC1 domain family member 15)
- CABIN1 (calcineurin binding protein 1)
- EEF1E1 (eukaryotic translation elongation factor 1 epsilon 1)
- ICA1 (islet cell autoantigen 1)
- FCGR2C (Fc gamma receptor IIc (gene/pseudogene))
- IHH (Indian hedgehog signaling molecule)
- ZBTB3 (zinc finger and BTB domain containing 3)
- ANXA2P3 (annexin A2 pseudogene 3)
- APBB2 (amyloid beta precursor protein binding family B member 2)
- CDC45 (cell division cycle 45)
- CALM3 (calmodulin 3)
- MISP (mitotic spindle positioning)
- METTL4 (methyltransferase 4, N6-adenosine)
- UBR5 (ubiquitin protein ligase E3 component n-recognin 5)
- PYGL (glycogen phosphorylase L)
- INTS3 (integrator complex subunit 3)
- MBNL2 (muscleblind like splicing regulator 2)
- PSMB10 (proteasome 20S subunit beta 10)
- IGSF3 (immunoglobulin superfamily member 3)
- CSH1 (chorionic somatomammotropin hormone 1)
- FAS (Fas cell surface death receptor)
- DTNA (dystrobrevin alpha)
- DNAJC24 (DnaJ heat shock protein family (Hsp40) member C24)
- KCND3 (potassium voltage-gated channel subfamily D member 3)
- CDH6 (cadherin 6)
- NFIB (nuclear factor I B)
- HNRNPL (heterogeneous nuclear ribonucleoprotein L)
- COG7 (component of oligomeric golgi complex 7)
- DNAI1 (dynein axonemal intermediate chain 1)
- CCNH (cyclin H)
- CAPZB (capping actin protein of muscle Z-line subunit beta)
- FGF2 (fibroblast growth factor 2)
- CPOX (coproporphyrinogen oxidase)
- AQP5 (aquaporin 5)
- DMAC2 (distal membrane arm assembly component 2)
- GART (phosphoribosylglycinamide formyltransferase, phosphoribosylglycinamide synthetase, phosphoribosylaminoimidazole synthetase)
- ZMIZ1 (zinc finger MIZ-type containing 1)
- ASB6 (ankyrin repeat and SOCS box containing 6)
- TSLIG2 (tRNA splicing ligase complex subunit 2)
- CASP2 (caspase 2)
- PAICS (phosphoribosylaminoimidazole carboxylase and phosphoribosylaminoimidazolesuccinocarboxamide synthase)
- ERGIC3 (ERGIC and golgi 3)
- UBE3B (ubiquitin protein ligase E3B)
- C6 (complement C6)
- CAPN2 (calpain 2)
- CD47 (CD47 molecule)
- DPP6 (dipeptidyl peptidase like 6)
- GRIN1 (glutamate ionotropic receptor NMDA type subunit 1)
- EFCAB14 (EF-hand calcium binding domain 14)
- CADM3 (cell adhesion molecule 3)
- GZMA (granzyme A)
- GNA11 (G protein subunit alpha 11)
- NFKB2 (nuclear factor kappa B subunit 2)
- SMNDC1 (survival motor neuron domain containing 1)
- RPAP1 (RNA polymerase II associated protein 1)
- NAV2 (neuron navigator 2)
- STXBP2 (syntaxin binding protein 2)
- ATP2B4 (ATPase plasma membrane Ca2+ transporting 4)
- HILPDA (hypoxia inducible lipid droplet associated)
- TRIB1 (tribbles pseudokinase 1)
- LPGAT1 (lysophosphatidylglycerol acyltransferase 1)
